lynestrenol-6756
Homo sapiens, Harmonizome dataset CMAP Signatures of Differentially Expressed Genes for Small Molecules

Set type: small molecule perturbation
Association: gene-small molecule associations by differential expression of gene following small molecule perturbation
Measurement: gene expression by microarray

Increased expression (99):
PPP1R1A CLCN7 FAM76A LCOR ZSCAN12 RAD23B PAX2 RBM12B FOS RETREG1 STRA6 EEF1D LMNB1 MFAP3L SHISAL1 SLC23A2 AKR1C2 RGS12 MT1M EGR1 PDGFA ABCA1 SCN3A ZNF334 AQP3
SPIB ARL14 TG COL3A1 OAS1 SYT17 PTGES DMBT1 ALDH1L1 ARTN NR5A2 KLK2 PTGDS RBM12B-AS1 PRB4 SLC25A21 COL10A1 TMEM231 LAMC2 YIPF4 KCNE2 DHRS7 CXCL2 FCGR1BP RPL14
IFI44 GUCA2B DMP1 SULT2A1 CHRNA6 ACVR1B PRKAR1B EXOSC1 AKAP8L CNR2 FKBP10 SLC25A30 GUK1 ATF6B RUNDC3B LATS1 MST1 MPPE1 ACTN2 FLVCR2 PRO2964 SGSM3 DAPK2 VNN1 SLC16A3
GABRR2 TLR4 SLC3A1 C14orf93 SLCO1A2 ATF3 PPIAL4A HRG DCTN1 LYRM9 CCND2 CLCA2 KCNF1 PGP CACNG4 ADCK2 HTR1D RAB3D RRAGD KIAA0040 GALR2 CXCL3 CGA LINC00574

Decreased expression (98):
ENTPD5 FURIN FAM53B PWAR5 CBL ARMCX4 POM121 HERC6 IFI6 HESX1 SERGEF OR7E47P SHPK XPNPEP3 TAF4B MON1B IRAK4 ADAM2 NPFFR1 HDAC11 MICALL2 HDAC7 RAPGEFL1 WDR33 RUSC2
HSPA2 C1orf105 CNTLN ATG16L1 LRRC37A3 ERO1B FRMD8 GRAMD1C ME3 GRB7 GMPR FGL1 SENP7 CLDN1 HELZ KRT15 TMEM156 B3GNT2 GPATCH2L CCNJL KDM8 LMO7 FAM168B IFT140 BEX4
RHOBTB2 LPAR4 EFNA3 TMOD3 SPRYD7 GREB1L RNF39 SLC16A6 SUZ12P1 UBQLN4 ACE SPIDR ARRB2 ALKBH4 POLR1F DAGLA TIMM50 PLCD1 CPA4 CHKA PLCB3 TEP1 IBA57 GTF2A1 ADGRG6
P2RY6 PTK7 CIRSR ABHD8 EML4 CPZ FRS2 BAHD1 RPGRIP1L HP1BP3 ZFHX3 TBL1XR1 H3C3 PAIP2B BTBD8 GNAZ LMNB2 CDON MXD3 GPX2 DAPP1 C1RL WDR76
